CPC014 HA1E 6H-s1266-10.0
Homo sapiens, Enrichr library LINCS L1000 Chem Pert

Set type: genes differentially expressed after treatment with a drug or compound
Resource: https://clue.io/

Up-regulated or higher (47):
- CAPN1 (calpain 1)
- ALPL (alkaline phosphatase, biomineralization associated)
- GYS1 (glycogen synthase 1)
- IPO9 (importin 9)
- ASAP3 (ArfGAP with SH3 domain, ankyrin repeat and PH domain 3)
- TSKU (tsukushi, small leucine rich proteoglycan)
- E2F2 (E2F transcription factor 2)
- ANAPC5 (anaphase promoting complex subunit 5)
- CSF3R (colony stimulating factor 3 receptor)
- COL1A2 (collagen type I alpha 2 chain)
- SATB1 (SATB homeobox 1)
- DCAF11 (DDB1 and CUL4 associated factor 11)
- ECD (ecdysoneless cell cycle regulator)
- DTNA (dystrobrevin alpha)
- DAPK2 (death associated protein kinase 2)
- PTK2B (protein tyrosine kinase 2 beta)
- DDR2 (discoidin domain receptor tyrosine kinase 2)
- DKK3 (dickkopf Wnt signaling pathway inhibitor 3)
- AP3S2 (adaptor related protein complex 3 subunit sigma 2)
- FAM182B (family with sequence similarity 182 member B)
- HAVCR1 (hepatitis A virus cellular receptor 1)
- TFAP2A (transcription factor AP-2 alpha)
- EDEM1 (ER degradation enhancing alpha-mannosidase like protein 1)
- TP53BP1 (tumor protein p53 binding protein 1)
- DCAF6 (DDB1 and CUL4 associated factor 6)
- CLIP1 (CAP-Gly domain containing linker protein 1)
- HDAC6 (histone deacetylase 6)
- ANXA2P1 (annexin A2 pseudogene 1)
- BMP3 (bone morphogenetic protein 3)
- LHX1 (LIM homeobox 1)
- ANKMY1 (ankyrin repeat and MYND domain containing 1)
- PLEKHH3 (pleckstrin homology, MyTH4 and FERM domain containing H3)
- CA4 (carbonic anhydrase 4)
- DNMT1 (DNA methyltransferase 1)
- ADIPOR2 (adiponectin receptor 2)
- COL1A1 (collagen type I alpha 1 chain)
- NR0B2 (nuclear receptor subfamily 0 group B member 2)
- RAB3GAP2 (RAB3 GTPase activating non-catalytic protein subunit 2)
- KIF2C (kinesin family member 2C)
- PIGH (phosphatidylinositol glycan anchor biosynthesis class H)
- SMNDC1 (survival motor neuron domain containing 1)
- FGFR2 (fibroblast growth factor receptor 2)
- NR0B1 (nuclear receptor subfamily 0 group B member 1)
- GPER1 (G protein-coupled estrogen receptor 1)
- INPP5D (inositol polyphosphate-5-phosphatase D)
- TBC1D1 (TBC1 domain family member 1)
- IL22RA1 (interleukin 22 receptor subunit alpha 1)

Down-regulated or lower (27):
- FLNA (filamin A)
- BAHD1 (bromo adjacent homology domain containing 1)
- KLHL21 (kelch like family member 21)
- SNHG20 (small nucleolar RNA host gene 20)
- DNAL4 (dynein axonemal light chain 4)
- GP2 (glycoprotein 2)
- CACNA1I (calcium voltage-gated channel subunit alpha1 I)
- MELK (maternal embryonic leucine zipper kinase)
- CMPK1 (cytidine/uridine monophosphate kinase 1)
- GMNN (geminin DNA replication inhibitor)
- NALF2 (NALCN channel auxiliary factor 2)
- ALDH3B1 (aldehyde dehydrogenase 3 family member B1)
- HMBS (hydroxymethylbilane synthase)
- ATP2B2 (ATPase plasma membrane Ca2+ transporting 2)
- ATF7IP (activating transcription factor 7 interacting protein)
- GINS2 (GINS complex subunit 2)
- LAMB4 (laminin subunit beta 4)
- COCH (cochlin)
- GABBR1 (gamma-aminobutyric acid type B receptor subunit 1)
- POU3F2 (POU class 3 homeobox 2)
- ATP2A3 (ATPase sarcoplasmic/endoplasmic reticulum Ca2+ transporting 3)
- HSPH1 (heat shock protein family H (Hsp110) member 1)
- GAR1 (GAR1 ribonucleoprotein)
- ADH5 (alcohol dehydrogenase 5 (class III), chi polypeptide)
- CALM1 (calmodulin 1)
- FGA (fibrinogen alpha chain)
- CPNE3 (copine 3)
